Ketoconazole-25 mg/kg in Corn Oil-Rat-Liver-1d
Rattus norvegicus, Enrichr library DrugMatrix

Set type: genes differentially expressed in rat or human cells and tissues after a compound
Resource: https://ntp.niehs.nih.gov/drugmatrix/

Up-regulated or higher (308):
Aadac Abcc2 Acaa2 Acly Acsl4 Acsm2 Acyp1 Adora1 Adra2b Akr7a3 Alad Alb Apoa1 Apoe Arf4 Arhgef7 Atp5mc1 Atp5mc3 Atp5pb Atp6v0b Atp6v1c1 Atp6v1f B3gnt7 Bet1 Bkgd
Bola1 Bri3 Btf3 Bzw1 C1qbp C8b C9 Ca3 Calm2 Capn15 Casp4 Cavin3 Ccl6 Ccng1 Ccs Cdc42 Cdh1 Cdo1 Cdv3l1 Cela1 Ces1c Cisd1 Clpx Cmbl Cnppd1
Comt Cops4 Cops9 Cox14 Cpt1a Creg1 Cstb Cth Ctsl Cul3 Cyb5a Cyp2c22 Cyp2c6 Cyp3a18 Dctpp1 Ddc Decr1 Dhrs1 Dnaja2 Uox Dpys Dram2 Dusp7 Eef1b2 Eif2s1
Eif2s2 Eif4a1 Eif4ebp1 Emc3 Ephx1 Ephx2 Erlin1 Etf1 Fabp7 Fads1 Fam98a Farsb Fcf1 Fcna Fkbp11 Fmc1 Ftcd Gadd45gip1 Gamt Gars1 Gch1 Gchfr Gclc Gclm Gdi2
Gemin6 Glyatl2 Gnmt Gnpnat1 Grpel1 Gsr Gsta2 Gstp1 Haao Hacl1 Hadh Hcfc1r1 Higd2a Hikeshi Hmgn1 Hnrnpf Hprt1 Hsd3b7 Hspa8 Hspb8 Hspe1 Htra1 Ibsp Immt Insig2
Ipo7 Itpa Katnbl1 Lage3 Larp4b Lmbrd1 LOC100912041 LOC690257 Lrpap1 Lrrc42 Lsr Mal2 Maml3 Marchf6 Mat2b Mbl1 Mcee Me1 Mgst1 Mobp Mpc1 Mrpl16 Mrpl17 Mrpl32 Mrpl41
Mrpl9 Mrps14 Mrps24 Mrps25 Mrps30 Mrps33 Mrps35 Mrps7 Mtch2 Naxd Ndufa5 Ndufb11 Ndufb8 Nipsnap1 Nit2 Nme1 Nme2 Nob1 Npm1 Nptxr Nr1i2 Nsa2 Nsun2 Nupr1 Orm1
Osgin1 Pabir1 Pbld1 Pcbp1 Pck1 Pcmtd2 Perp Pfdn1 Pfdn5 Pfkfb1 Pgam1 Phb2 Phpt1 Pklr Plac8 Plpp2 Pnpt1 Pc Pole4 Polr2g Polr2i Pon1 Ppa1 Ppie Ppp1cb
Prdx1 Prpsap2 Psma2 Psma4 Psma5 Psma6 Psmb10 Psmb2 Psmb3 Psmb7 Psmb9 Psmc1 Psmd13 Psmd3 Psmd6 Psme1 Psme2 Psph Rab11a Rab38 Rad23b Rai14 Rarres2 Rbbp7 Rbis
Rcl1 Rdh11 RGD1309362 RGD1563521 RGD1564906 RGD1565889 Rnf139 Rnf7 Rpl10a Rpl23 Rpl6 Rps10 Rps11 Rps19 Rps20 Rps6 Rps8 Rraga S100a16 Sar1b Sars1 Sec11a Sephs2 Sf3b2 Slc19a2
Slc22a1 Slc25a33 Slc3a2 Slco2b1 Smad5 Smim14 Smim7 Smim8 Sod1 Spcs3 Spp2 Srsf11 Srxn1 St3gal6 Stradb Sub1 Sult1b1 Swi5 Tbca Tfam Timm13 Timm23 Tmem126a Tmem147 Tmem14c
Tmem176a Tmem218 Tmem256 Tmt1a Tnfsf12 Tpt1 Trap1 Trappc5 Tspan12 Ttc1 Ttn Txn1 Ube2b Ube2v2 Ube2z Ubl3 Ubl4a Ugdh Upb1 Urah Usp5 Uxt Vdac2 Vps29 Washc3
Wdr11 Wdr12 Xirp1 Xylb Yipf5 Ywhag Ywhah Zfand6

Down-regulated or lower (292):
Icam1, Ankrd13c, Fth1, Pon2, Aspg, Zfp260, C1s, Nr1h4, Ppdpf, Canx, Cycs, Sdc2, Furin, Tsc22d1, Dek, Gstt3, C4bpb, Phlda3, Serpina3m, Apcs, Ei24, Polg2, Tm9sf2, Chpt1, Hal,
Id2, Nherf1, SULT1C1, Urod, Inhbe, Emc10, Map2k5, Nsdhl, F10, Akr1c14, Ppif, Fgb, Hsd17b6, Prelid1, Echdc2, Hrg, Popdc2, Oaf, Slc38a2, Tgm2, Gstm1, Tmem50a, Nrep, Azgp1, Slpi,
Hao2, Copz1, Cd302, Atp5f1a, Sult2a1, Pnp, Slc25a10, Tle5, Suclg1, Cpb2, Lipc, Rps3a, Akr1d1, Tomm22, Irak1, C3, Tmed10, Serpina10, Acss2, Rpl29, C2, Acta2, Cp, Itm2c, C1qb,
Rbm8a, Fbxw5, Slc25a3, Dcxr, Agt, Uqcrc2, Apoa5, Avpr1a, Fbp1, Vamp4, Mvd, Tuba1b, Csrp1, Nubp1, Mrps5, Mdh2, Rnf10, Serpina3c, Cebpa, Pigr, Nomo1, Tmem205, Lcat, Fetub, Os9,
Plaat3, G0s2, Pdia3, Abcc6, Csad, Slc25a25, Msmo1, Tst, Dstn, Apoc1, Tmed7, Rnase4, Acsl1, Kctd6, Eci3, Reep6, Nudt4, Selenop, Cbs, Glod5, Napa, Echs1, Apoa2, Sigmar1, Cfl1,
Guk1, Atp5f1c, Dio1, Puf60, Pts, Serpina11, Snrpel1, Acaa1b, Lamp2, Tgoln2, Rps17, Serpina3n, Samm50, Plpp3, Uqcrh, Cxcl12, Cyp2e1, Tmed9, Mtor, Rpl10, Pitpnb, Rida, Maob, Use1, Akr1a1,
Psmb4, Rpl32, HSD3B, Wbp1l, C13h1orf115, Lypla1, Mgat4b, Cox5a, Hp, Lamtor2, Cyp1a2, Pdia4, Hspa5, Pah, Lss, Fabp1, Amfr, Ybx1, Nr1h3, Akap17a, Son, P4hb, LOC120102456, Gc, Tln2,
Hsd17b12, Ssx2ip, Etfb, G6pc1, Sptbn1, Hadhb, Tmem150a, Cisd3, Bach1, Cyp2c11, Rbp1, Acp2, Col18a1, Mtarc2, Znrf1, Hmgcs1, Ldhal1, Zfp36l1, Enpp3, Acp5, Adh1c, Stard10, Etnk1, Pgap6, Aox1,
Dmgdh, Hsd17b10, Cyp4f6, Rpl39, C4bpa, Isyna1, Dlc1, Vkorc1, Ldha, Adora3, Ebp, Aldh3a2, Cd74, Pkdcc, C18h18orf32, Fcgrt, Anapc5, Glul, Dusp3, Eif4g2, RT1-Da, Aadat, Plk2, Prodh2, Slc27a2,
Reln, Igfbp3, Bckdhb, Mfsd2a, Tfrc, Dgat2, Pecr, Asic3, Nit1, Ndufb10, Cdip1, Itih3, Wbp2, Shmt2, Atp5f1d, Tollip, Ltap1, Tacr1, Sts, Grhpr, Aldh6a1, Crot, Agpat2, Mat1a, Macrod1,
Atp5mc2, Cldn3, Myh9, Clu, Ugp2, Tmem97, Pacc1, Isca2, LOC685548, Abcb11, Serping1, Stac3, Dab2ip, Atp1b3, RGD1561181, Psmd11, Adipor2, Serp1, Cfi, Mxd4, C1qc, Vtn, Ppp1r3c, Rack1, Acads,
Srd5a1, Lrp1, Agxt2, Sumo3, Tat, Rpsa, Nlgn2, As3mt, Abi1, Sult1a1, Psmg1, Slc25a30, Asgr1, Lamp1, Gck, Ang, Pyroxd2
